FAM111B
Homo sapiens, CM4AI KOLF21J CRISPRi Gene Perturbation Atlas, Harmonizome

Up-regulated genes (238):
A1BG, ACP4, ACVRL1, ADGRD1, ADM5, ADRA1B, ALOXE3, AMPD1, ANGPTL8, APOBEC3H, APOC2, APOH, APOL3, ARCN1, ARL13A, ARL14EPL, ASCC1, ASTN2, ATP10B, ATP1A4, ATP2B3, B3GNT8, BEST3, BIRC3, BSND,
C1orf232, C20orf204, CACNA1S, CACNG3, CAPNS1, CATIP, CATSPERZ, CCDC198, CCDC83, CDC25C, CDC34, CEP20, CETP, CFAP107, CFHR5, CHAD, CLEC4G, CMIP, CNTFR, COX6A2, CPA2, CSF3, CTAGE1, CTAGE9, CTRC,
CTSS, CTXND2, CX3CR1, CYP2U1, DDX53, DKK1, DNAH2, DNAH8, DPRX, DSG1, DSG3, DTX4, DUSP29, ENDOD1, ERAS, ESAM, EXOC2, EXOC3L4, FAM240A, FAM240C, FGD2, FGR, FHIT, FKBP1C, GALNT5,
GALNT7, GARIN4, GATA4, GCSAML, GDPD4, GJA3, GJC2, GNAT2, GOLGA6L4, GPR85, GRAP, GRIN2C, GSTT4, H4C11, HBZ, HCRT, HNF1B, HPDL, HRH1, HTD2, HTR3C, IGSF23, IL26, IL5, IMPG2,
IQCF2, ITGB3, KCNC2, KCNJ10, KCNK9, KIAA1755, KLHL10, LBX2, LEMD1, LGALS12, LOC107986837, LOXL4, LPA, LRFN1, LYPD5, LYVE1, MAGEB17, MAGOHB, MESP1, MGAM2, MINDY4B, MIOX, MITD1, MKX, MRPL27,
MS4A4A, MS4A4E, MS4A6E, MTNR1B, MTTP, MUC13, MVB12A, MYBPC3, NHERF4, NSUN2, OAS1, ODF1, OLIG3, OR2AG2, OR56B1, OR56B2, OR5A1, OR6N2, OTOP3, P2RY13, P3H2, PADI1, PATE1, PCDHB11, PCDHGA7,
PDCD6, PDE1B, PKDREJ, PLAAT4, POLR3GL, POR, POU2AF1, PPARA, PRG4, PRH2, PRICKLE4, PRR20G, PSMA8, PTGER4, PTPN22, PTPN7, PTS, RBM28, REN, REPS2, RLN3, RNF20, RNF216, ROPN1, RSPH4A,
RTP3, SAMD12, SCAMP5, SCARB2, SCGB3A1, SEC14L3, SELP, SERPINB2, SH2D2A, SLC26A9, SLC4A1, SLX1B, SMIM22, SOWAHB, SPACA3, SPDEF, SPEGNB, SPINK13, SPMIP7, SRARP, SRGAP1, STAP1, SYCP2, SYN3, SYTL5,
TAF7L, TCHH, TEX13C, THBD, THG1L, TIPIN, TM4SF19, TMEM132D, TMEM178B, TMEM191B, TMIGD2, TMPRSS5, TPSD1, TREH, TRPV5, TTC9, TTLL8, TULP4, UBE2L5, UGT1A9, ULBP1, UNC13C, VAV1, VEGFD, VSIR,
VWA8, WDR33, WDR87, YJEFN3, ZACN, ZC3H14, ZMYND8, ZNF32, ZNF441, ZNF467, ZNF526, ZNF530, ZNF726
